Organism: Homo sapiens
Source: Harmonizome dataset CMAP Signatures of Differentially Expressed Genes for Small Molecules
Set type: small molecule perturbation
Association: gene-small molecule associations by differential expression of gene following small molecule perturbation
Measurement: gene expression by microarray

Increased expression (96):
ABCC3, ABO, ACTA1, AKAP5, APOBEC3C, APOLD1, C11orf16, C1orf21, C4BPA, CARD14, CCDC81, CCL19, CDIP1, CLDN16, CLEC2D, CLSTN3, COL1A1, COL9A3, CYP2C18, DEFA5, DENND5B, DGAT1, DGKG, EHD2, EIF2S2,
EML2, FAXDC2, FHL3, GABRA5, GFI1, GPR21, HMG20B, HPGD, HYAL3, IDI2-AS1, IFIH1, IKZF1, IQCC, KANK3, KREMEN2, LHX3, LILRB2, LIME1, MADCAM1, MAOA, MAS1, MCM3AP, MIER2, MST1R, MYL4,
N4BP2L2, NDUFB7, NEK9, NEU2, NFKBIL1, NOX5, NR2E3, NUP88, NUPR1, NXF2, NYNRIN, OR2H2, PCSK1, PCSK2, PCSK6, PDE6B, PIK3C3, PKP1, PLCD1, PLK3, PPARD, PRM1, PRSS53, PTGDR2, RBMS2,
ROBO4, RRP12, RUNX1, S100A7, S100A8, SAFB, SH3PXD2A, SLC6A3, SMIM7, SPTLC2, STIM1, STOML1, TAF7L, TAFAZZIN, TMOD1, TNFRSF11B, TREM1, TSC2, UCN, ZG16, ZNF76

Decreased expression (99):
AP1S1 FLJ22184 C5AR2 SYBU STARD13 HS3ST3A1 LAX1 RND1 GPR157 MRPL41 TMCC2 STRN CAMK4 PLA2G4C FOXD1 TNFRSF8 ACADS TSNAXIP1 ABHD17B TM4SF4 ABCB8 GSTT4 NIPAL2 SLC52A1 H2BC14
SEMA6D CYP4F11 ZNF484 HEMK2 POMT2 SPINK1 CEMIP GMPR KCNN1 USP19 SLC12A6 CCDC68 MAPKBP1 IFI35 RHOBTB2 NELL2 ZNF532 CHM LHX1 CCNO ARID3B SLC2A9 SENP7 KLHL28 SAG
C10orf95 ASIC1 KHDRBS3 OCA2 EDAR BRAF SYCP2 ZSWIM1 TENT5C SLC27A6 H4C5 RFXAP FAM76A TRAIP NSUN6 RHBG HTR1F DNAJC28 PCDHB3 DNMT3A NXPE3 A4GALT CDON POLM CA11
PLSCR4 VCPIP1 CLEC4E CILP PRRG2 ERCC6 ARMCX5 TMEM8B RCOR3 PGBD5 RNASEL NT5DC3 HOXA4 HROB KCNQ3 GPRC5D ACP3 THRAP3 STAG3 MTCL1 ADAMTS13 RCAN3 GEMIN8 JHY

Gene list: PHA-00851261E-3965
